# GPR156 knockdown 96h HEPG2

Organism: Homo sapiens
Source: Enrichr library L1000 Kinase and GPCR Perturbations
Set type: genes differentially expressed after knockdown, knockout, mutation or overexpression of the named gene
Resource: https://clue.io/

Up-regulated or higher (300):
ABHD6, ACLY, ACO2, ACOXL, ADCYAP1R1, ADGRL3, ADRB1, AKAP9, ALDH7A1, ANKRD36BP2, ANP32CP, AP4E1, APOL1, ARHGAP25, ARHGAP28, ARL4C, ARSD, ASB4, ATXN3, B3GALT2, BBC3, BCOR, BEX4, BLK, BRSK2,
C2CD3, CADM3, CALCR, CATR1, CCAR2, CCDC40, CD44, CD84, CDK12, CDO1, CDY1, CFAP68, CFHR5, CHAF1B, CHRD, CHRM2, CIITA, CLCA3P, CNOT4, CPN2, CRB1, CREB3L1, CYB5B, CYP2U1, DDX49,
DDX52, DIAPH2, DIPK2B, DMXL1, DNAAF11, DNASE1, DOC2B, DOK3, DRD1, DROSHA, DTX3, DUX4L8, EFCAB14, EFCC1, ELAVL3, ELOA2, ENTPD5, EPM2A, ESRRB, EXOC6B, EXOC7, FASTKD3, FBN2, FBXO11, FBXO4,
FBXW4P1, FGD1, FMO6P, FZD10, GAB1, GAL3ST1, GCM2, GDF15, GFRA1, GNAQ, GNPTAB, GON4L, GPR17, GPR21, GPR4, GPR6, GPR68, GRIP1, GRK4, GRM5, GRM7, GSC2, GTF2A2, H2BC11, H4C7,
HBE1, HCRTR1, HES2, HLA-DRB4, HOXB8, HRH4, ICAM3, IFNA1, IFNA16, IFNA8, IKZF1, IL15RA, IL23A, IMPG1, INSL5, KANSL3, KCNB2, KCNH1, KCNK15, KIR2DS2, KIR3DL1, KLHL1, KLHL35, KLK15, KLRA1P,
KMT2D, KRTAP2-4, KRTAP9-9, LGALS13, LGALS2, LILRB2, LMTK2, LOC100130354, LOC100272228, LOC100507164, LOC51145, LRP1, LRRC3, LRRC31, LTF, MAGIX, MCF2, MCM3AP-AS1, MCM4, MEP1A, MGAT4A, MGC2889, MKNK1, MLLT1, MLNR,
MMP25, MSH6, MTMR3, MTMR7, MTREX, MYO1F, MYO3A, MYO7B, MYRF, NEK1, NOP14-AS1, NOX3, NPVF, NPY6RP, NR5A2, NRDC, NRDE2, NTRK1, NUCB1, ODF2, OGT, OPRM1, OR12D3, OR2J2, OR7E87P,
OVOL2, PAK5, PAPOLB, PAX1, PCDHA6, PCDHB17P, PCDHGA1, PCDHGA11, PCDHGC3, PDE6C, PDX1, PHF21A, PI4K2A, PIEZO2, PIK3R5, PLP1, POU6F2, PPARD, PRKN, PROZ, PRRG3, PSG1, PSG3, PSMC3IP, PTH,
PYCARD, PYY, RAD52, RARRES2, RARS1, RAVER2, RBM10, REC8, RFX7, RPL10L, RUFY1, S100A14, S1PR5, SCARB1, SCN8A, SCN9A, SEMA6A, SH3GL3, SIGLEC8, SIM1, SLC25A30, SLC2A1, SLC2A4, SLC50A1, SLC7A4,
SLIT3, SMG6, SMR3A, SNF8, SOX18, SPACA1, SPICE1, SPIDR, SPIN2A, SPRED2, STAMBPL1, STUB1, SUV39H2, TACR1, TAF1, TAF7L, TAPT1, TAS2R14, TAS2R3, TBC1D31, TBX10, TECTA, TEF, TEFM, TEX12,
TEX13A, THRA, TIAM2, TLX2, TMEM143, TMEM45A, TNIK, TNP2, TRBV10-2, TREH, TREM2, TREML2, TRIM23, TRMT44, TSBP1, TSPAN2, TTC21B, TTTY2, TUBA8, TYMS, UBA5, VCAM1, VDAC1, VENTX, VENTXP1,
VN1R1, WIF1, WSCD2, XCR1, XRCC4, ZBTB33, ZFP2, ZKSCAN4, ZMYM5, ZNF180, ZNF253, ZNF322P1, ZNF324B, ZNF355P, ZNF41, ZNF440, ZNF471, ZNF667, ZNF674, ZNF711, ZNF81, ZNRF4, ZPR1P1, ZWILCH, ZXDC

Down-regulated or lower (300):
CHIA, EIF3B, RPN2, RRP15, ZNF267, TAF10, CNKSR1, TMCO1, PARP6, IST1, RPL27, TPT1, SLC26A1, MOSPD3, MAP7D1, TUBA1A, CLBA1, NBR2, COLGALT1, MTMR10, NRG1, RER1, MCM6, PYGB, RPL23AP53,
ACTR1B, OXCT2, B4GALNT1, TBL1Y, CNTNAP2, ATP5MG, RBM14, MCM3AP, OASL, ELOVL1, FASTKD4, IL13, LY6D, TEX10, LDAH, ATF7IP, BIN3-IT1, PRPF19, RPL7A, EXTL1, STOML1, SEL1L, EXOG, UEVLD, ART3,
SLC39A6, TPRA1, NSDHL, RPAIN, MRPS16, UBOX5, ENTPD1, RPS4X, AKAP4, AIMP2, SERGEF, SLC12A9, PPIA, POLR2A, SBF1, MGAM, GRM8, CPNE6, UBE2N, TLCD3A, RNF126P1, PAX5, AVL9, SLC15A2, DNAJA3,
MBIP, ECD, TAX1BP1, IKZF4, GNS, FRMD1, JAK3, ZNF358, PGRMC1, NPAS1, VSIG10, LEMD3, SMPD1, LIMK1, AAGAB, SF1, CFAP410, PIK3C2B, GJC2, MAPK1IP1L, GLP1R, LYZL6, PMS2P2, CLCN1, JPH2,
COX6C, TBX19, FOXO3, FAM66D, BPHL, TRMT11, E2F5, SNRPB2, EEF1A1, TRAPPC3, CTF1, AGFG1, STAT2, PPP2R5B, TFG, UBN1, C1orf159, TMEM184C, NAA15, SRF, PIGB, LAMA1, CANT1, CLEC11A, TNFSF9,
FNDC8, PPP1R11, DNAJC16, GAN, R3HDM4, SCAND1, RCL1, DDX54, SLC25A32, TSSK2, DSCAM, DNTTIP2, ZNF3, CDC42EP4, RPL21, UBA6, NRF1, PUM1, HUNK, CCND3, BRF1, HDGF, RDX, EIF4E2, GGA3,
NEU2, MRM2, ADAP1, CRTC1, RPS11, OGG1, JAG1, PTPRS, LZTR1, WASF3, ARHGAP10, GPR35, CDIPT, MRPS34, LINC01565, SCAMP2, LIF, ESD, HSPA8, RBL1, KIF18A, APBB1, RAC1, TRGV5, ACKR2,
NCKIPSD, KCNC4, THOC2, DPAGT1, ST6GALNAC2, MUC8, RNF34, RPS24, RPL37A, TMPRSS15, WDR77, RPL35A, PDE6H, PNPLA6, CHRNE, RPL9, PVR, SEC24C, ZMIZ2, TLE6, MRPL40, PAXIP1, PPP1R8, KIF5C, YEATS2,
UBR4, GDF2, URM1, AASDHPPT, SHPK, ITGA9, TNMD, RPL32, UBE3B, ADAM20, PEX16, LOC80054, LGALS13, USP49, MLH3, FOXC2, EPN2, ALOXE3, WIPI2, LIN7C, ANKH, LYPLA2P1, TUT1, MBL1P, MAP4K2,
PSMD1, HEATR3, RBM17, BAZ2B, SULT4A1, TMEM41B, SH3GL1, PLCG1, SEMA7A, ACTB, ANAPC2, EDEM1, OPRL1, CNOT9, PTPA, CLDN4, TOM1, NOX5, RPS10, LGALS3BP, USP19, HMGB1, RNH1, KLK14, RLIG1,
FGF8, VCL, FABP2, ATP6V1E1, TIMELESS, PSMB2, GAPDH, CENPN, UPP1, MTDH, THOC5, PLIN2, TCL1B, CRH, SSTR5, RTEL1, NT5C, SRP54, MSX2, MUTYH, ENTPD2, CRCP, VPS51, OSBPL10, CCDC9,
KDM4C, GDAP1L1, CDH15, INSL6, WDTC1, RCE1, RPS29, PTGES3, CLOCK, VCX2, PLCD1, ANXA7, ADGRD2, MANBA, DNMT3B, ABCC10, RPS27A, MED8, PPL, NUCKS1, POLR1F, UBE3C, IDI2-AS1, APRT, TMEM39A
